Organism: Homo sapiens
Source: Enrichr library L1000 Kinase and GPCR Perturbations
Set type: genes differentially expressed after knockdown, knockout, mutation or overexpression of the named gene
Resource: https://clue.io/

Up-regulated or higher (300):
CLUH RFX1 SERINC3 LOC400084 TUBB4A TRAPPC3 CBLB NLGN3 SYT5 TRAPPC6A GDNF PSMD13 ALDOC CCDC88A LRRC23 CD209 TGFA ADGB PCDHB6 MEF2D CSGALNACT2 AP2A2 MGAT5 ATP2B3 H2AC13
APLNR SPON2 RET TMEM74B NCOA3 LRFN3 C5 PHGDH GPR68 MC3R EPHA5 BZW2 CBLC TRAF5 PRKCE RGS6 FOXC2 LPCAT1 PPIL6 NGB LMAN1 TUBB7P NAB2 FGA TEAD3
DAXX STXBP2 RUNX1 HTR2C TDP2 AVPR1A FXYD7 FOXL1 WNT6 RAP1GAP ACTL8 HLA-DQB1 ZNF780B CC2D1A MAP3K13 PKD1L1-AS1 MAST3 PRPF40A LOC100127886 CHRND CHRNA4 MAPK8IP3 CSF3 UBE2D3 STAM2
PTGIS STXBP5L CRP GDI1 MADD CEBPZ PDYN OR2S2 TIMP2 MKRN3 SOS2 GPR4 GADD45A TRIM48 RAD50 TRIP11 ANKRD12 RAB32 PPARA KRTAP4-7 MAPK8IP2 MARK1 IFNA1 STAU1 ANKRD36BP2
CRB1 RAP2A ARHGEF7 GSC2 OTOF SEZ6L MAFK FADS3 MYO15A F2RL2 EDC3 CRMP1 TTLL12 HTR7 CLCN6 CACNG1 CAMK2B IFT27 NSD3 HPS1 PLLP MXD1 TNKS2 YJU2B FOXF2
MMP1 CCDC87 CDKN2A-AS1 IGLV6-57 SYT17 PTDSS2 PNPLA6 RALYL SDHAP1 ANKRD11 NF1 ZFP2 GRIN1 KLHL22 DEPDC5 TRIM31 HABP4 HTR1A NCKIPSD ACOT8 DBH RHBDL1 MAU2 TCP10L BTRC
HTR1E RASSF8 JUNB ERO1A ABCC5 RASSF7 ACTA2 RMC1 PLEKHJ1 ZXDB DGCR6L IFNA8 KIF3A ADAMTSL4 EGFR ZNF184 IL18BP ALX4 ZNF768 FSCN2 PDGFRB ENTREP2 GGA1 NBR2 KATNIP
SOX4 ANKRD40CL ACADL KLF17P1 PAF1 B3GALT2 IL12A DNAJC13 H2BC21 EMILIN2 MAPK4 VPS13D SLC26A1 SQSTM1 COL9A2 HLA-A NOL3 WIZ RBM6 PRDM9 MTRF1 TLX3 TPM4 ABL2 IK
ZNF250 SLC6A11 MVP EZH1 WRNIP1 EPHB3 OR7A10 TEP1 HIF3A CD52 TTLL7 LATS1 NTN1 CHN1 SEMA3C INHBA ARID5B NOVA2 JMJD6 GRIN2A POFUT2 RBMXL2 SYN1 PAPOLB LSR
PLEKHA6 REC8 LPAR4 IGF2-AS PCDHB8 CYP2U1 MEAK7 GRIP1 OSBPL11 UNC5B PHKG2 ADORA1 FCGR1A PTPRC CRACDL PFKFB3 WSCD2 TULP2 CAB39L CDH8 KCNG1 PEX16 PDE4A ZFYVE9 WDR45
LUZP1 GRID2 CTNS NOTCH4 RNF187 FOXD3 WASL RNLS TMC7 INSIG1 HLA-G PACC1 GCNT3 PRDM10 HCRTR1 NFATC4 RRAD CACNB1 GLI2 CXCL2 TCF4 RIBC2 OCLN RAB7A TSSK2
SLC22A17 PTPN12 KIR3DL3 MYDGF ZFR2 SDHA PNPLA2 WDR46 PDX1 LARP4B NALF1 ZNF440 ADAM18 WDFY3 TLN2 OR11A1 KRT19P2 SPAG8 RGR CABP5 ICAM1 OMP HDLBP GPC1 GNAT3

Down-regulated or lower (300):
ABCC2, ACHE, ACOT9, AKAP4, AKR7A2, ANXA7, APOO, ARHGAP11A, ARHGAP15, ARL2, ATAD5, ATP1A1, ATP5MJ, BBIP1, BIRC5, BLMH, BLVRA, BMPR1A, BRCA1, BUB1, BUD23, C11orf58, C2CD5, CA5B, CACNA1B,
CCDC47, CCNA2, CCNF, CD40LG, CDC20, CDC23, CDC25B, CDC25C, CDC45, CDC6, CDC7, CDK4, CENPA, CENPM, CENPN, CHMP6, CHRNA9, CHTOP, CINP, CLEC4M, CLN6, CMC2, COA1, COA4, COMMD4,
CORO7, COX11, CPSF4, CREB1, CRYGD, CTAGE1, CXCR2, CYP4A22, DCAF17, DCK, DCTD, DDX42, DECR1, DGUOK, DHX34, DLGAP5, DMXL2, DNA2, DNM1, DNTTIP2, DPF1, DSCC1, ECD, EED, EEF1A1,
ENDOU, EPB41L4B, ERCC6L, ERH, EXOG, EXOSC2, EXOSC9, EXT2, EZH2, FAM184A, FAM66D, FANCI, FARS2, FASTK, FGFR4, FLJ20712, FMO6P, FPR1, FPR2, FUBP1, GABRR2, GDF11, GET3, GINS2, GLRA1,
GP5, GPATCH8, GPR52, GTF2H5, GTF3C2, GTSE1, H2AZ1, H3C6, HAUS5, HDHD5, HFE, HGC6.3, HOMER2, HPF1, HSF2, HSPA12A, HTR1D, HYDIN, IARS2, ICMT, INTS7, JAK2, JPT2, KCNC2, KIF1C,
KIR2DS2, KLRD1, KRTAP1-3, LBR, LILRA1, LMOD1, LOC100507284, LORICRIN, LRRC20, LTK, LYSET, MAGT1, MAP7D3, MARCHF7, MCM3, MCM3AP, MDN1, MGST2, MRPS16, MSH3, MSH6, MTERF1, MTMR1, NCAPG2, NCLN,
NEUROD4, NFYA, NMI, NOL12, NOL6, NR1I2, NSUN7, NTHL1, NUDT1, NUP205, NUP85, OGFOD1, OR12D2, OR1D2, OR1G1, OTUD4, PADI4, PARP1, PCIF1, PFAS, PHEX, PIDD1, PIGC, PIMREG, PIN1,
PKNOX1, PLA2G2D, PLK4, PMS2P2, PNP, POFUT1, POGK, POLE2, POLG2, POLQ, POLR2C, POLR2D, POLR2F, POLR2L, POMGNT1, PPIA, PPM1G, PRAF2, PRDM5, PRKAB1, PRORP, PRPF4, PSMA4, PSMA5, PSMD14,
PSMD9, QKI, QTRT2, RAD54B, RAE1, RANGRF, RBBP6, RBMX, RECQL5, RFC1, RFC2, RFPL3S, RNF8, RPH3A, RPL19, RPL23A, RPL32, RPL41, RPLP0, RPLP1, RPS10, RPS12, RPS13, RPS15A, RPS18,
RPS19, RPS29, RPS3, RREB1, RRP1B, RUVBL1, RXYLT1, SCAF11, SDHD, SDR39U1, SEC31B, SERPINB6, SIRPB1, SLC1A2, SLC24A1, SLC35B1, SLC5A7, SLCO1A2, SNAPC5, SNRNP40, SPATA31C2, SPP1, SPR, SRBD1, SRM,
SRSF11, SRSF3, STAG1, SUV39H1, TASOR, TBR1, TCEAL1, TEDC2, TEX28, TIAM2, TIMELESS, TIMM8A, TIMM9, TK1, TM2D1, TM9SF1, TRIP13, TRMT61A, TRPC1, TSEN2, TSPAN4, TTC19, TUBA8, TUBGCP4, TYMS,
UBE2A, UBE2I, UBE3C, UBIAD1, UGCG, UMPS, UNG, UPF3B, UQCC1, UROS, USP1, VCP, VDR, XYLB, YTHDC2, ZMYM5, ZNF174, ZNF280B, ZNF362, ZNF556, ZNF586, ZNF639, ZNF695, ZW10, ZWINT

Set: GPR176 knockdown 96h PC3
